Organism: Homo sapiens
Source: Enrichr library RummaGEO DrugPerturbations 2025
Set type: genes differentially expressed after treatment with a drug or compound
Resource: https://rummageo.com/

Up-regulated or higher (71):
- KRT10 (keratin 10)
- FNDC5 (fibronectin type III domain containing 5)
- WWP1 (WW domain containing E3 ubiquitin protein ligase 1)
- HGSNAT (heparan-alpha-glucosaminide N-acetyltransferase)
- CCSER1 (coiled-coil serine rich protein 1)
- SEZ6L (seizure related 6 homolog like)
- FAM53B (family with sequence similarity 53 member B)
- ZNF583 (zinc finger protein 583)
- FEZ2 (fasciculation and elongation protein zeta 2)
- NR3C2 (nuclear receptor subfamily 3 group C member 2)
- ASB11 (ankyrin repeat and SOCS box containing 11)
- ACP7 (acid phosphatase 7, tartrate resistant (putative))
- TMEM201 (transmembrane protein 201)
- SLC39A10 (solute carrier family 39 member 10)
- TIGD5 (tigger transposable element derived 5)
- PEX2 (peroxisomal biogenesis factor 2)
- GDPD4 (glycerophosphodiester phosphodiesterase domain containing 4)
- CACNA2D3 (calcium voltage-gated channel auxiliary subunit alpha2delta 3)
- MBNL3 (muscleblind like splicing regulator 3)
- PDE7B (phosphodiesterase 7B)
- LOXL4 (lysyl oxidase like 4)
- MXD4 (MAX dimerization protein 4)
- MS4A6A (membrane spanning 4-domains A6A)
- PDGFC (platelet derived growth factor C)
- SAE1 (SUMO1 activating enzyme subunit 1)
- ATG4C (autophagy related 4C cysteine peptidase)
- CALM2 (calmodulin 2)
- ITGA11 (integrin subunit alpha 11)
- ADORA3 (adenosine A3 receptor)
- UNC80 (unc-80 subunit of NALCN channel complex)
- GNPDA1 (glucosamine-6-phosphate deaminase 1)
- LACC1 (laccase domain multifunctional purine nucleosidase 1)
- CYP3A7-CYP3A51P (CYP3A7-CYP3A51P readthrough)
- CTNNBIP1 (catenin beta interacting protein 1)
- ANKH (ANKH inorganic pyrophosphate transport regulator)
- PARVG (parvin gamma)
- AMBP (alpha-1-microglobulin/bikunin precursor)
- CYSLTR1 (cysteinyl leukotriene receptor 1)
- NAT9 (N-acetyltransferase 9)
- CD180 (CD180 molecule)
- FIRRM (FIGNL1 interacting regulator of recombination and mitosis)
- MPPED2 (metallophosphoesterase domain containing 2)
- REPS2 (RALBP1 associated Eps domain containing 2)
- ANO2 (anoctamin 2)
- GFRA2 (GDNF family receptor alpha 2)
- SRL (sarcalumenin)
- SELENOP (selenoprotein P)
- TAFA3 (TAFA chemokine like family member 3)
- WDR36 (WD repeat domain 36)
- AP4M1 (adaptor related protein complex 4 subunit mu 1)
- DIP2A (DIP2 acetate--CoA ligase A)
- ARMC7 (armadillo repeat containing 7)
- RNASE6 (ribonuclease A family member 6)
- INKA2 (inka box actin regulator 2)
- GAPT (GRB2 binding adaptor protein, transmembrane)
- CRACDL (CRACD like)
- ARHGAP9 (Rho GTPase activating protein 9)
- DNASE1L3 (deoxyribonuclease 1L3)
- ACBD7 (acyl-CoA binding domain containing 7)
- KIAA1143 (KIAA1143)
- SLC46A1 (solute carrier family 46 member 1)
- PHYHIP (phytanoyl-CoA 2-hydroxylase interacting protein)
- SLCO2B1 (solute carrier organic anion transporter family member 2B1)
- SCAMP2 (secretory carrier membrane protein 2)
- MKNK1 (MAPK interacting serine/threonine kinase 1)
- PYCARD (PYD and CARD domain containing)
- NPL (N-acetylneuraminate pyruvate lyase)
- PAGE2B (PAGE family member 2B)
- HCN2 (hyperpolarization activated cyclic nucleotide gated potassium and sodium channel 2)
- SCAMP5 (secretory carrier membrane protein 5)
- SLFN11 (schlafen family member 11)

Down-regulated or lower (92):
- B4GALT5 (beta-1,4-galactosyltransferase 5)
- SLC52A3 (solute carrier family 52 member 3)
- ERN1 (endoplasmic reticulum to nucleus signaling 1)
- SRGAP2B (SLIT-ROBO Rho GTPase activating protein 2B)
- GK (glycerol kinase)
- ZNF507 (zinc finger protein 507)
- DERL1 (derlin 1)
- RAB2B (RAB2B, member RAS oncogene family)
- RHBDD1 (rhomboid domain containing 1)
- NFKBIZ (NFKB inhibitor zeta)
- FHIP2A (FHF complex subunit HOOK interacting protein 2A)
- SPACA3 (sperm acrosome associated 3)
- MYO16 (myosin XVI)
- NSRP1 (nuclear speckle splicing regulatory protein 1)
- BSDC1 (BSD domain containing 1)
- S100A12 (S100 calcium binding protein A12)
- ASS1 (argininosuccinate synthase 1)
- SEPSECS (Sep (O-phosphoserine) tRNA:Sec (selenocysteine) tRNA synthase)
- PRKD2 (protein kinase D2)
- SLFN5 (schlafen family member 5)
- SRXN1 (sulfiredoxin 1)
- UBXN4 (UBX domain protein 4)
- CHMP4B (charged multivesicular body protein 4B)
- SDC4 (syndecan 4)
- H1-10 (H1.10 linker histone)
- SOD2 (superoxide dismutase 2)
- CMTM6 (CKLF like MARVEL transmembrane domain containing 6)
- MMP14 (matrix metallopeptidase 14)
- ZCCHC2 (zinc finger CCHC-type containing 2)
- TOR3A (torsin family 3 member A)
- HAX1 (HCLS1 associated protein X-1)
- LY75-CD302 (LY75-CD302 readthrough)
- RCN1 (reticulocalbin 1)
- ACTR6 (actin related protein 6)
- BCL2L13 (BCL2 like 13)
- NEURL1 (neuralized E3 ubiquitin protein ligase 1)
- IL12B (interleukin 12B)
- PHF24 (PHD finger protein 24)
- SAMD8 (sterile alpha motif domain containing 8)
- LAMB3 (laminin subunit beta 3)
- CD274 (CD274 molecule)
- PRR15L (proline rich 15 like)
- STRN3 (striatin 3)
- ANKIB1 (ankyrin repeat and IBR domain containing 1)
- LILRB4 (leukocyte immunoglobulin like receptor B4)
- RILPL2 (Rab interacting lysosomal protein like 2)
- MINK1 (misshapen like kinase 1)
- CD44 (CD44 molecule (IN blood group))
- ICAM1 (intercellular adhesion molecule 1)
- EBF1 (EBF transcription factor 1)
- LMO4 (LIM domain only 4)
- CHMP5 (charged multivesicular body protein 5)
- MCTP1 (multiple C2 and transmembrane domain containing 1)
- SECISBP2L (SECIS binding protein 2 like)
- FOXD4L5 (forkhead box D4 like 5)
- SMCO2 (single-pass membrane protein with coiled-coil domains 2)
- REP15 (RAB15 effector protein)
- SAV1 (salvador family WW domain containing protein 1)
- SDE2 (spliceosome associated SDE2)
- CERS6 (ceramide synthase 6)
- CNDP1 (carnosine dipeptidase 1)
- PPP2CA (protein phosphatase 2 catalytic subunit alpha)
- SLC43A3 (solute carrier family 43 member 3)
- KPNB1 (karyopherin subunit beta 1)
- TBC1D23 (TBC1 domain family member 23)
- PLSCR1 (phospholipid scramblase 1)
- NBPF4 (NBPF member 4)
- GTPBP2 (GTP binding protein 2)
- MRLN (myoregulin)
- KIF5A (kinesin family member 5A)
- NFAT5 (nuclear factor of activated T cells 5)
- ATP8B2 (ATPase phospholipid transporting 8B2)
- ST3GAL4 (ST3 beta-galactoside alpha-2,3-sialyltransferase 4)
- NDRG1 (N-myc downstream regulated 1)
- B4GALT1 (beta-1,4-galactosyltransferase 1)
- SV2A (synaptic vesicle glycoprotein 2A)
- UBQLN2 (ubiquilin 2)
- APOO (apolipoprotein O)
- H2AC4 (H2A clustered histone 4)
- SMCR8 (SMCR8-C9orf72 complex subunit)
- TJP3 (tight junction protein 3)
- NXPE3 (neurexophilin and PC-esterase domain family member 3)
- IL1B (interleukin 1 beta)
- NDP (norrin cystine knot growth factor NDP)
- RTL3 (retrotransposon Gag like 3)
- ACSL1 (acyl-CoA synthetase long chain family member 1)
- LIPH (lipase H)
- TMEM41B (transmembrane protein 41B)
- SIRPA (signal regulatory protein alpha)
- UBR4 (ubiquitin protein ligase E3 component n-recognin 4)
- SLC22A4 (solute carrier family 22 member 4)
- FXR2 (FMR1 autosomal homolog 2)

Gene set: GSE210476 9 V 8 RUTAECARPINE HUMAN
Study: GSE210476
